# chlorpromazine-5214

Organism: Homo sapiens
Source: Enrichr library Old CMAP
Set type: genes differentially expressed after treatment with a drug or compound
Resource: http://www.broadinstitute.org/cmap/

Up-regulated or higher (100):
ABCA1, ABCC3, ADAMTS7, ADH7, APOL6, APP, ARL3, BGN, BRF1, BTN3A1, CA4, CD8A, CDON, CEND1, CFAP45, CFHR4, CHRNB1, CHST5, COL6A1, CSNK1G1, DMP1, DNASE1L3, DNMT3A, DOK4, DRD1,
DTX3, EPS15L1, ESR2, FGF2, GAB1, GGTLC1, GLYR1, GNA14, GRIK5, GSN, HAAO, HLA-C, HMOX1, HOXB5, IGHMBP2, IKBKG, IL12RB1, IRS2, ITGA10, ITGB3, ITGB8, KLHL25, KRT15, LMO4, LOC100287076,
MBD1, MBNL2, MGAT2, MLN, NALF1, NIPSNAP3B, NOP16, NPM3, NR6A1, OCLM, ODAD2, OLFM4, OTULINL, PLAU, PMFBP1, PRDM14, PSEN2, PSG1, PSG9, RAC3, RHEB, RIMS2, RNF43, RNF6, RPL10L,
RUNX1T1, SEMA3F, SGK2, SH3BP2, SLC2A5, SLC35D1, SMG7, SOCS1, SPTBN1, TAGLN3, TBC1D19, TBL1Y, TEF, TESMIN, TNC, TNFSF18, TRAK1, TSC22D4, UPK3A, VAMP5, VCAN, XDH, XRCC4, ZNF440, ZZEF1

Down-regulated or lower (100):
KIF3B, ACADSB, PLCB3, SP1, TESK1, LOC100272228, RPL23AP7, SLC50A1, KIAA0894, PNPLA6, ZFTRAF1, EFNA3, CTDP1, MGC12488, TYK2, OTUD3, SPSB1, OSMR, PLEKHO1, TEP1, LOC729806, FBXL4, GPX2, QTRT1, N4BP3,
RIGI, MUL1, STAG3, TBC1D17, ZNF329, CCDC121, RBL1, MINDY1, GUSBP3, AP1S1, CRABP1, AAAS, UBXN6, CLDN15, ZBTB48, LOC150759, KANSL1L, ZNF254, TCHH, ZNF428, ANP32A-IT1, RHPN1-AS1, CHST8, RASSF1, LDAF1,
RPH3AL, VASH2, PODXL2, ARRB1, ZNF8, CORO1A, TBL3, BFSP1, OPA3, ITGA3, RAD54L2, LIN7B, QPCTL, LOC220594, RALGPS2, GINS4, GTF2A1, ATP8B1, VEZT, POLH, SUZ12P1, PIP5K1C, CMKLR2, CD82, CDR2L,
INCENP, ENTPD7, TBCCD1, ZBTB22, CPAP, ZNF34, IL15RA, TRAPPC14, TMEM120B, FUZ, UNC119, LRRC20, ZNF480, CYP26A1, HIRA, ZNF652, DKFZP547G183, PCSK7, DCUN1D2, PLCG2, HOXA4, MUC3A, LOC100288387, SLC38A12, RIPK4
